TNIP1
Homo sapiens, CM4AI KOLF21J CRISPRi Gene Perturbation Atlas, Harmonizome

Up-regulated genes (232):
ABCG5, ABI3BP, ADAM2, AHI1, ALOXE3, ANXA1, AQP6, ARHGEF7, ARL9, ASAH2, ASB16, ASDURF, ATG4B, ATP6V0A4, AVP, B3GNT9, BCAS4, BRICD5, BRINP2, C10orf95, C17orf114, CARMIL3, CASR, CBFA2T3, CCDC121,
CCDC154, CCDC163, CCDC17, CD164L2, CD1D, CD200R1, CD22, CD300LF, CD69, CD86, CDC42, CDH12, CFAP126, CFAP141, CFAP157, CFAP299, CFAP97D2, CFL1, CLDN16, CLEC4C, CLRN2, CNTN2, CRYGN, CSDC2, CST1,
CST7, CYP2D6, CYP3A43, DCTN4, DDX4, DHRS9, DNAAF8, DNAI2, DSPP, DUSP8, EGFLAM, EPX, ERAP2, FAM163A, FAM229A, FAM240C, FAM81B, FBXO32, FGF23, FMO1, FNDC1, FRG2C, FRK, GALNT15, GDF15,
GLT6D1, GNG2, GNRH1, GOLGA8Q, GPR62, GPRC5A, GRIA4, H3-5, HCRTR1, HDAC2, HINFP, HMGA1, HNRNPA1L2, HPD, ICAM2, IDUA, IFFO1, IFT70B, IGSF6, IL1A, IL40, IL5RA, IQCJ, IRF8, KCNJ10,
KCNN3, KLF9, KLHL1, KLK4, KLK8, LAIR1, LCAT, LCN12, LEP, LGALS14, LRG1, LRRC15, LRRC69, LSM12, LYL1, MAPK15, MAPK8IP2, MEAK7, MLANA, MMP26, MRC1, MRPS31, MSMP, MUC5B, MYO15A,
NEU4, NFIX, NIPAL4, NLRP6, NOG, NPDC1, NPIPA8, NPIPB7, NR4A2, NTRK1, NTSR2, NUDT18, NUTM2F, OAS2, OR2A1, OR2AT4, ORM2, OTX1, OVGP1, PARP12, PCDH12, PCDH9, PCDHA2, PDE6C, PDE7B,
PDK4, PDXP, PGR, PKP1, PLA2G10, PLAAT1, PLK2, POGLUT1, POGLUT2, PPM1H, PROX2, PRR29, PRSS16, PRSS27, PRSS53, PSCA, PSMD13, PTH1R, PXT1, QRFP, RAB31, RABGAP1, RAD9B, RAVER2, REM2,
RICTOR, RNF227, RPS4X, RRAD, SARM1, SCGN, SERTM2, SGMS2, SH3RF2, SHE, SLC46A2, SLC6A12, SLC6A2, SLC6A3, SLC75A1, SMKR1, SNX22, SP140, SP6, SPAG6, SPATA22, SPDYE9, SPNS2, SSC5D, ST6GAL2,
SYT5, TAL2, TCEAL1, TCL1A, TDRD1, TEKT2, THPO, TLE6, TMEM229B, TP63, TP73, TRIM29, TRIM34, TSGA13, TSPAN13, TSSK6, TUBB1, UBE4B, UPK3B, USH1G, VWC2L, WBP2NL, WLS, WNT3, XCL1,
YJU2, ZACN, ZBTB16, ZNF263, ZNF534, ZNF540, ZNF804B
